# 1-Naphthyl Isothiocyanate-30 mg/kg in Corn Oil-Rat-Kidney-0.25d

Organism: Rattus norvegicus
Source: Enrichr library DrugMatrix
Set type: genes differentially expressed in rat or human cells and tissues after a compound
Resource: https://ntp.niehs.nih.gov/drugmatrix/

Up-regulated or higher (349):
Abca2, Abcb10, Abhd8, Abtb2, Acadvl, Acsl4, Acsm2, Adamts1, Adora3, Aif1, Akap4, Akr1a1, Akr1b1, Aldh16a1, Alpk3, Amfr, Ankrd37, Anxa1, Arhgap27, Arl8a, Asic3, Atf3, Atp6v0b, Atp6v0e2, Atp6v1f,
Atp6v1h, Baat, Banf1, Bdh2, Bles03, Bri3, Bsg, Btg2, C1qc, C5h1orf210, C9h2orf69, Capn15, Ccn2, Ccng1, Cdc50a, Cdk1, Cdk20, Cebpd, Chchd4, Chst10, Churc1, Cib1, Clec4f, Clk4, Clpx,
Cmbl, Col4a5, Cope, Cotl1, Cox7a2l, Cox7b, Cpeb4, Cpq, Cpt1a, Crb3, Creld2, Crym, Cstb, Ctsh, Cxcl10, Cyp1a1, Cyp1b1, Cyp2e1, Dao, Dapk1, Dcn, Ddit4l, Decr1, Defb1, Dennd6a,
Depp1, Dgcr6, Dnaja2, Dpm2, Dpp4, Dpp7, Dpys, Dus1l, Dusp11, Dusp2, Dusp5, Echdc1, Eif3h, Eif4a1, Eln, Emcn, Etnk1, F3, Faap24, Farsb, Fbl, Fbxo9, Fgl2, Fmc1, Fos,
Fth1, Fundc1, Fuom, Fxyd2, Fzd5, G0s2, G6pc1, Gadd45a, Gadd45gip1, Gal, Gchfr, Gem, Gldc, Glyatl2, Gnb1, Gnmt, Gnpnat1, Gpha2, Gpx3, Grhpr, Gsta2, Gsta3, Guk1, H1f0, Hadh,
Hdac6, Herpud1, Higd2a, Hoga1, Hopx, Hspa5, Hspa8, Hspe1, Iah1, Ibsp, Idh3g, Ifrd1, Igfbp3, Immt, Inmt, Ints13, Irak2, Isyna1, Jun, Junb, Katnbl1, Kcna2, Kdelr1, Kgd4, Khk,
Klf6, Kmt2b, Lage3, Lamb1, Lamp1, Lamtor2, Ldha, Ldhal1, Leng9, Lmcd1, LOC103690178, LOC690109, Lrpap1, Luc7l2, Mag, Maged2, Manf, Map2k5, Mat2b, Mcrip2, Med21, Mepce, Mgat3, Mmp2, Mpc1,
Mrpl53, Mrps5, Mrps7, Msrb1, Mtus1, Nat8f3, Ndel1, Ndufa5, Ndufaf3, Ndufb11, Ndufb8, Ndufs7, Ndufv2, Nfe2l2, Nfib, Nipsnap1, Nlgn2, Nme2, Npc2, Nptxr, Nr1h4, Ntmt1, Numa1, Odc1, Osgin1,
Ovca2, Pabir1, Papss1, Paxx, Pbld1, Pck1, Pcsk7, Pdcd6ip, Pecr, Pef1, Pex5, Pfdn1, Pfdn5, Pip4k2c, Pip5k1c, Pkd2, Pkib, Pklr, Plat, Pld2, Pmp22, Pnpt1, Pnrc1, Ppa1, Ppargc1a,
Ppp1ca, Ppp4r3a, Prcc, Prodh2, Prpf39, Prpsap2, Psmb10, Psmb3, Psmb7, Psmd12, Psme1, Psme2, Psph, Ptpn7, Rai14, Rarres2, Rbis, Rbp1, Ren, Resf1, RGD1565157, Rhoc, Rims2, Rin2, Rnf114,
Rnf128, Rpl12, Rpl35a, Rpl39, Rpl6, Rps10, Rps15, Rps17, Rps3a, Rps6, Rrp7a, Rtl8a, S100a4, S100b, Sar1b, Sars1, Sccpdh, Scn4a, Scp2, Sdf2l1, Selenof, Selenop, Serf2, Serpini2, Sert1,
Sertad1, Shmt2, Sik1, Slc25a25, Slc25a33, Slc25a45, Slc29a3, Slc4a1, Slc6a18, Slk, Slpi, Smad5, Sod1, Spon2, Src, Ssb, Ssna1, Sub1, Suclg1, Swi5, Tacr1, Tagln, Tarbp2, Tbca, Tbpl1,
Tent4b, Timm13, Timm8a1, Tmed7, Tmem205, Tmem223, Tmem252, Tmem256, Tnc, Tnf, Tnfrsf12a, Tpd52l2, Tpm2, Tprg1l, Tpt1, Trappc6a, Tsc22d1, Tsc22d3, Tsku, Tspan3, Ttc13, Txn1, Txndc12, Txnip, Tyrobp,
Ube2v2, Ubl3, Ugdh, Uqcc2, Uqcrc2, Usp2, Vegfa, Vipr1, Vkorc1, Vmp1, Vps13b, Vps29, Vps51, Wdr12, Wfdc2, Wtap, Xpo1, Yipf1, Yrdc, Ythdf3, Ywhah, Zfp36, Zfp36l1, Zfp746

Down-regulated or lower (251):
Aadat, Abhd14b, Abi1, Acaa2, Acadm, Acox1, Acss2, Acy1, Acyp1, Adhfe1, Adi1, Adsl, Agrn, Agtrap, Ak3, Aldh6a1, Ankrd13c, Ankrd46, Anpep, Ap2m1, Apcs, Apoo, Arhgef12, Atp1b1, Atp5f1c,
Atp5mc1, Atp5mc2, Atp5mc3, Atp5mf, Atp5pb, Atp5po, Atp6ap2, Atp6v1c1, Bckdk, Bpnt1, Btbd1, Btf3, C10h5orf15, C13h1orf115, C17h6orf62-ps1, Ca2, Calm2, Canx, Casr, Ccdc47, Cd63, Cd74, Cdc42, Cdh1, Cdipt,
Ces1c, Cfl1, Chpt1, Cideb, Cisd3, Cldnd1, Clp1, Clta, Cltc, Cmpk1, Cnn3, Coa5, Commd8, Cox5a, Ctbp1, Ctnnbl1, Cxxc5, Cycs, Dab2ip, Ddc, Ddx6, Dgkg, Dmgdh, Dnajc9, Dnpep,
Dstn, Dusp7, Dync1li2, Eci3, Egf, Eif3g, Eif5b-ps1, Epcam, Ephx2, Eps8, Eps8l2, Ermp1, Esd, Ethe1, Fahd2a, Fam120a, Fam98a, Fbp1, Fcgrt, Flna, Gatm, Gclc, Gclm, Ggh, Ghdc,
Glod5, Glul, Gphra, Gpm6a, Gstt3, Gucy1b2, Hao2, Hk1, Hmgn1, Hnrnpk, Hnrnpm, Hp1bp3, Hsbp1, Igfbp5, Ip6k1, Itgb1, Itm2c, Kiaa1191, Kifc1, Klk1b3, Larp4b, Lrp2, Lrpprc, Ltap1, Lypla2,
Lyplal1, Manba, Mif, Mogs, Mrfap1, Mrpl11, Mrps35, Msl2, Mtss1, Mxd4, Myh9, Ndfip1, Ndrg1, Ndufa3, Ndufaf8, Ndufb10, Ndufb7, Nit1, Npm1, Nptn, Nrep, Nsmaf, P4hb, Palm2akap2, Pcbp1,
Pccb, Pdcd7, Pdia3, Pex13, Pgam1, Pgk1, Pgrmc1, Phb2, Plac8, Plekhb2, Pmpca, Pon2, Ppp1r1a, Ppp2r1b, Prph, Psat1, Psma4, Psmd2, Psmg1, Ptcd3, Ptpn11, Pts, Pttg1ip, Pyroxd2, Rab11fip3,
Rab29, Rab5if, Rack1, Rbbp7, Rbmx, Rbpms2, RGD1561181, RGD1564906, Rida, Rnf10, Rnf130, Rnf7, Rnpep, Rpl10, Rps20, Rps8, Rpsa, RT1-Da, Sdcbp, Sdhb, Sdhd, Selenow, Serp1, Sft2d2, Slc17a5,
Slc19a1, Slc22a2, Slc25a10, Slc25a3, Slc25a4, Slc27a2, Slc3a1, Slc40a1, Slc4a4, Slc7a12, Slco1a8, Smagp, Smtnl2, Snw1, Sod2, Son, Sostdc1, Spp1, Spp2, Sptbn1, Sptlc1, Srsf5, Stard7, Stmn1, Sult1c2a,
Sumo3, Sypl1, Tcp1, Tff3, Tgoln2, Thada, Tmed2, Tmem183a, Tmem50a, Trim27, Tsen15, Tubb4b, Uap1l1, Uhrf2, Umod, Uqcrh, Use1, Vdac2, Vdac3, Vrk3, Wbp2, Wdfy1, Wdr77, Ybx1, Ybx3,
Zc3h15-ps3
